Organism: Homo sapiens
Source: Harmonizome dataset CM4AI KOLF21J CRISPRi Gene Perturbation Atlas
Set type: gene perturbation
Association: gene-gene perturbation associations by differential expression of gene A following perturbation of gene B
Measurement: gene expression by RNA-seq

Increased expression (262):
SPDYE6, SERPINE1, DPEP2, TOMM20L, PCDHGB3, GJB5, DCDC2, SLC15A5, LILRB3, TNC, ASB16, GABRA1, MFAP5, HES3, WNT3A, CES3, MEI4, CCDC110, IL4I1, GOLGA7, KIRREL2, LRRD1, CHADL, FCGR1A, IL22RA2,
PGAM2, PDYN, ALPK2, PMFBP1, UNC45B, SULT6B1, SPHK1, THSD1, NMUR2, PRDM1, CFAP54, TDO2, NR4A2, ATAD3C, LHX6, CNDP1, FGF6, LRRC66, GNRHR, CXCL9, SFTPD, BAAT, GSG1, PTGER2, PTGER4,
USP50, KCNE1, CRIP2, GMNC, LRRIQ4, LONRF2, VENTX, FAM240C, NSG2, SMIM36, RIPOR1, ELFN2, OTOA, PROP1, ALX3, SLC2A5, LMNTD2, LMNTD1, RDH8, PELI3, DNAI7, CCDC198, RPS21-DT, PNMA8C, CCDC194,
H4C11, GLYATL1B, H4C13, PJVK, ATP5MGL, ERFE, H4C2, TEKTIP1, CBLIF, SPATA22, TBX10, C15orf62, GDF15, RNF212B, S1PR1, MSX1, CHPF2, OR9H1, PPP1R42, CLDN5, CLDN2, PCDHB10, CDX2, ZNF436, RNF113B,
ARHGEF33, LRRN4CL, FAM133A, MMD2, GDF3, HAL, SPAG4, PPM1F, RBM46, CDSN, C1QTNF7, CCK, KLRF1, RS1, LYPD1, TPPP2, STAB1, TIGIT, LSMEM2, CRYBA1, MBOAT4, CFAP47, NPPA, SCUBE3, UBA1,
CNBD2, BCL2L15, ZNF497, PLGLB1, B9D2, PTGDR, MAPK11, PRSS53, ZMYND15, KCNK7, PLSCR2, AQP4, MAGEE1, LCN2, KAZALD1, SWSAP1, TREH, SH2D4B, TMEM61, INPP4B, APBB1IP, AMIGO1, NOG, BAIAP3, OR56A1,
ALOXE3, EDN1, CSRNP1, DYDC1, CEBPA, TDRD10, MT1M, HRC, GPR171, CCDC175, SOX30, AHSG, REEP1, STRC, SYT5, GPRC5D, EIF4E1B, ZNF404, WNT5A, UFSP1, ZNF480, ALDH1A2, OTX1, C5orf46, AOC1,
IL17C, ITGAL, ETV3L, NPAS4, BIN2, ZNF296, NBPF20, TRAM1L1, MAPK8IP2, IGSF10, TRPM2, LCP2, TCAP, ADAP2, GABRG1, FRMPD1, ZPLD1, PYGM, INSL6, PCDHAC1, BAMBI, P2RX5, CCDC28A, NDUFA12, BRAP,
ATP6V0A4, NCAPH2, OSER1, TRIM56, AGK, MAP3K20, MRPL54, ZCCHC17, H2BC7, PHYHIP, ADD2, GAREM2, OSBP, RASGEF1C, C11orf91, CRK, SPDYE18, CD276, RNF4, C3orf62, KLHDC7A, KCNK13, CTNNBL1, SEMA7A, TAB3,
HLA-DPB1, PTPN1, SGIP1, POLDIP2, CPEB1, JKAMP, ZSCAN25, KCTD13, PAPPA, TLNRD1, ZNF570, CCNB1IP1, DCXR, SLC15A1, PHF23, SNRPB, ETFDH, FRMD6, WDR17, UCKL1, DEPDC4, CDC27, MRPS11, AUTS2, BBS12,
AKAP9, TMEM243, PHF3, VPS26A, C5orf34, GPRIN2, EAPP, MTX1, ELOVL4, FBXO41, MRPL27, PPP1R16B

Decreased expression (148):
CDKN2D EHBP1L1 SAPCD1 GALNT4 TMEM8B SPINK6 PPARD IGFL4 TMOD2 OTOGL GNGT2 NAB2 KCNH1 KCNH4 ZNF287 ZNF597 H1-1 FGF14 MAP4K1 LEKR1 ADAMTSL4 SH2D5 SMTNL2 MDH1B CYP26A1
RASSF9 USF1 ECEL1 HBEGF TP53INP2 PANK4 RNASEL BTBD17 PNMA3 ADAMTS18 DIRAS1 MBLAC2 SLC66A1 PCDHGB7 CCDC184 MROH8 ODAD3 SYNJ1 EPHA5 H3C4 KLC3 PLAC1 NFKBIE ZNG1F ZNF658
TMEM253 SPATA17 MEIS1 MCMDC2 CFAP96 MYO18B UNC5CL CAGE1 C2 OR1F1 ALDH1L1 PCDHA4 NAV3 WDR76 FBLL1 SPACDR APCDD1L ALAS2 SCN4A MSRB2 CATSPERQ CIDEB PIK3IP1 IGFBP7 SPTBN5
SUSD1 SAYSD1 DBNDD1 RHEBL1 ENTPD1 PRIMA1 RSL24D1 PIDD1 DGAT1 STK11IP JAK3 MBIP LPCAT1 ANAPC16 MAFK CABLES2 TUBB4A ENPP5 KPTN MAP4K4 MYC KLHL25 MMP17 SLC43A3 DOK4
ATP2C2 ASPNAT ASPHD2 GNG3 JRKL SYT10 KDM5A ZNF165 NRG3 ARL6IP5 TAC4 NICOL1 DAP3 PPP2CA RNF13 ELOF1 GOLIM4 MALL SCCPDH IFT74 STAP2 TMEM106C SMIM13 KIFBP CEP15
CEND1 P2RX4 SELENOT MFAP1 TNFRSF1A EIF3E ARHGEF35 MAGT1 PPIL4 ZBTB44 RAD1 MATR3 TBCEL DYNC1I1 METTL2A SLC25A23 CAPN2 DCBLD1 RAB17 PSEN2 FCHSD1 SIL1 CIAO2A

Gene set: CCM2L
cerebral cavernous malformation 2-like.  (NCBI Entrez Gene Database, 140706)
